Organism: Homo sapiens
Source: Enrichr library LINCS L1000 Chem Pert
Set type: genes differentially expressed after treatment with a drug or compound
Resource: https://clue.io/

Up-regulated or higher (56):
CCNA2, OXA1L, SMC1A, FERRY3, G6PC2, DRD3, FAM168B, GZMA, DICER1, ASMTL, ASRGL1, SLC14A2, HMGA2, INF2, CDHR1, NCK1, HSP90B1, AMACR, ELAC2, ADH5, INTS3, EDA, CCL25, CDH3, PCDH7,
AAMDC, EMILIN1, LRPAP1, PKP3, ZNF586, APBA1, CYP2W1, C5, CEP97, ADCY2, GPC1, ABR, LSM14A, PPCDC, FBXW10B, SNCA, GREM2, CHRDL1, CLEC4A, HIP1R, IL22RA1, VWA7, MARS1, HINT1, APOOL,
HSD17B11, HACL2, PTK2B, DTL, EFNB2, EPOR

Down-regulated or lower (50):
- APLNR (apelin receptor)
- BTG3 (BTG anti-proliferation factor 3)
- NOP14-AS1 (NOP14 antisense RNA 1)
- DYNLL1 (dynein light chain LC8-type 1)
- EED (embryonic ectoderm development)
- ADAMTS7 (ADAM metallopeptidase with thrombospondin type 1 motif 7)
- AKR1A1 (aldo-keto reductase family 1 member A1)
- HSPG2 (heparan sulfate proteoglycan 2)
- CD320 (CD320 molecule)
- CDH17 (cadherin 17)
- CREBZF (CREB/ATF bZIP transcription factor)
- CIZ1 (CDKN1A interacting zinc finger protein 1)
- ATP2C1 (ATPase secretory pathway Ca2+ transporting 1)
- FEZ2 (fasciculation and elongation protein zeta 2)
- PLEKHM1 (pleckstrin homology and RUN domain containing M1)
- COG7 (component of oligomeric golgi complex 7)
- HEMK1 (HemK methyltransferase 1, mitochondrial release factors N(5)-glutamine)
- KIF14 (kinesin family member 14)
- ENDOU (endonuclease, poly(U) specific)
- HLA-DRB6 (major histocompatibility complex, class II, DR beta 6 (pseudogene))
- CD9 (CD9 molecule)
- APBA2 (amyloid beta precursor protein binding family A member 2)
- NRXN2 (neurexin 2)
- ZSCAN2 (zinc finger and SCAN domain containing 2)
- DCAF11 (DDB1 and CUL4 associated factor 11)
- STAT5B (signal transducer and activator of transcription 5B)
- PXN (paxillin)
- CIB2 (calcium and integrin binding family member 2)
- APLP1 (amyloid beta precursor like protein 1)
- GRM2 (glutamate metabotropic receptor 2)
- ME2 (malic enzyme 2)
- PDIA6 (protein disulfide isomerase family A member 6)
- NALF2 (NALCN channel auxiliary factor 2)
- CDK5RAP3 (CDK5 regulatory subunit associated protein 3)
- CDK7 (cyclin dependent kinase 7)
- AOAH (acyloxyacyl hydrolase)
- DEPDC5 (DEP domain containing 5, GATOR1 subcomplex subunit)
- SESN1 (sestrin 1)
- HBS1L (HBS1 like translational GTPase)
- BZW1 (basic leucine zipper and W2 domains 1)
- ARL4D (ARF like GTPase 4D)
- LRP10 (LDL receptor related protein 10)
- AMPH (amphiphysin)
- ENOPH1 (enolase-phosphatase 1)
- BAIAP2 (BAR/IMD domain containing adaptor protein 2)
- GTF2I (general transcription factor IIi)
- FOXN1 (forkhead box N1)
- ZSCAN18 (zinc finger and SCAN domain containing 18)
- CAPG (capping actin protein, gelsolin like)
- DAXX (death domain associated protein)

Set: CPC006 SW620 6H-sirolimus-10.0
